sirolimus homo sapiens gpl6244 gse15703 chdir
Homo sapiens, Enrichr library Drug Perturbations from GEO 2014

Study: GSE15703
Set type: genes differentially expressed after treatment with a drug or compound
Resource: http://www.ncbi.nlm.nih.gov/geo/

Up-regulated or higher (256):
LY86-AS1, FCGBP, CHRNG, CNDP1, CCDC28A, CFAP68, TMEM198B, CHCT1, CNNM2, LBH, ITGB6, IFTAP, ALPK1, LINC00328, LOC284861, TPM1, LINC00313, HSPBAP1, SRY, LOC100506990, PLK2, SUMF2, FBXL20, PP12719, PPME1,
WDTC1, LOC339240, FTL, GSTTP2, BTN3A3, LRRC37B, UBALD2, VN1R5, CENPVL2, IGSF22, USP32P1, CRIM1, IFIT1, GAS6-AS1, MYOG, SPATA20, YPEL2, LOC100130691, LOC100131796, CFLAR, TNIP1, ATG13, LOC157740, PLEKHM3, MYOF,
ZNF586, BCAS3, FLJ45832, CCPG1, SNORD116-28, KRT6B, LOC100134822, MIR181A2, DPH5, THG1L, KIZ, FLJ43315, HLA-DQB1, SPATA7, MCOLN3, AMZ2P1, STAT2, AGO4, IL13RA2, CHSY3, LHX4, TXNIP, NOA1, ATP1A2, SLC2A12,
B3GALT2, HBP1, ZNF345, PSEN2, MT1M, ZNF546, STGC3, TMEM71, PABIR3, PCDHB10, DEFB131A, PIM1, LOC100128288, OR1F2P, ZNF594, DAB2, EXOSC5, TP63, FLT1, EFCAB13, LRRC37A2, MACF1, SP100, DSC3, DNAH14,
TSPAN31, ANKRD36B, PNRC1, CCNG2, MTURN, SLC22A31, AXL, OCR1, SYF2, C8orf44, LOC400707, NUB1, IFIT2, RIPPLY2, SEPTIN14P20, MAP3K7CL, OR13C5, JADE2, MT2A, ATOSA, MYMK, ETFBKMT, LOC100170939, CNIH3, JMY,
SMIM14, PSG9, PAPPA-AS1, LETMD1, MATN2, TOM1L2, MT1HL1, WDR45, BMF, HEXD, MYL4, INTS4, METTL27, PCMTD2, TRIM55, FBXO32, ANKRD20A8P, YPEL1, MIR27B, FCGR2A, CCDC140, KDM7A, FAM99A, SAA2, BTBD8,
LOC100133315, ANKRD18A, CALCOCO1, EDIL3, ST3GAL3, PBXIP1, KLHDC1, SAMD13, LINC02076, ABHD4, PDCD4, TPRX1, CASP4, NAIP, CAV3, RPS6KA5, PLA2G4C, TXLNB, ADGRL3, MT1A, ZFTRAF1, MSL3B, NR1D2, NBR1, HYKK,
IFI44, CCN1, GARRE1, STARD10, LOC646743, WDR48, ANGPTL2, CHRNB3, ICAM4, OR51B2, RCN3, LOC100131756, LINC00174, OPTN, KIF27, LOC349196, MYLK, APLF, COQ8A, TAS2R3, GRN, ING4, DDX60, HHAT, SIRT2,
HS1BP3, OR5AP2, TGFB2, CREBRF, PPP1R15A, SNAP23, RTN2, YPEL5, KCNT1, RBMS2, UCN2, KRTAP19-2, KLRC4-KLRK1, CHMP1B, SLC16A4, IGBP1, OR5A2, EIF3F, FLJ35024, FAM170B, ALPK2, DEPTOR, ZNF33B, MKRN1, LOC100131826,
SNORD13P2, KLK3, PCMTD1, FOLR1, FOXS1, HLA-DPB1, PLEKHS1, HLA-DQA1, CARF, GM2A, LOC728323, CPA4, ITGB2, PKD1L1-AS1, MYCL, KMT5B, HSPA7, MT1H, LOC389607, FAXDC2, BSDC1, GTF2IRD2B, EPB41L4A-AS1, TBCK, KLHL41,
MT1DP, ADAMTS6, CREB3L4, ACSS1, FAM117B, ANKRA2

Down-regulated or lower (440):
ABAT, ABCB6, ABCE1, ABTB3, ACLY, ACSL1, AGL, AHSA1, ALDH2, ALYREF, ANK1, ANKRD11, ANKRD30A, AP1B1, API5, AQP3, ARFGEF3, ARGFX, ARHGAP9, ARSD, ASNS, ATAD3B, ATP5MC1, ATP5MC3, ATP6V0A4,
ATXN7L2, B3GNT5, BAG2, BAK1, BCCIP, BIRC5, BYSL, C5orf47, C6orf136, CACYBP, CAPS2, CARS1, CASTOR2, CCDC43, CCDC86, CCND1, CCND3, CCT5, CD1A, CD276, CDC6, CDH6, CDH7, CES1P1, CHAC2,
CHCHD7, CLUH, CMC2, COMMD8, COX7B, CST1, CSTF2, CTSC, CYB5B, CYB5R4, CYP51A1, CYRIB, DBI, DCAF13, DDIAS, DDIT4, DDX18, DDX21, DDX39A, DESI2, DHCR24, DHCR7, DHX9, DKC1, DLAT,
DLD, DNAJA1, DNAJA2, DNAJB1, DPM1, DPP3, DPP9, DPYSL3, DSG3, DUSP12, DYNC1LI1, DYRK3, E2F2, EARS2, EBNA1BP2, EDARADD, EEF1E1, EGLN3, EIF2S1, EIF2S2, ELOVL6, ENKUR, ENO1, ERCC6L, ESYT3,
ETS2, ETV4, ETV5, EXTL1, FAM153CP, FAM162A, FAM81A, FAM87A, FASN, FCGR2B, FCRLA, FDFT1, FDPS, FDPSP2, FEM1A, FERMT1, FGF8, FIGNL2, FKBP14, FLJ16171, FLJ27255, FLJ36116, FTMT, GAPDHS, GARS1,
GAS5, GATM, GCNT1, GCSHP3, GFRA2, GGCT, GINS2, GNL3, GPAT3, GPATCH4, GPD1L, GPM6B, GPR31, GRIP1, GRPEL1, GSTTP2, GTSCR1, H1-4, H2AC1, H2AC12, H2AC13, H2AC15, H2AC19, H2AC4, H2AC8,
H2BC11, H2BC12, H2BC18, H2BC6, H2BC7, H2BC8, H3C1, H3C11, H3C13, H3C4, H4C13, H4C2, H4C3, H4C4, H4C8, HCAR2, HCFC1, HEATR3, HIGD1A, HK2, HMGCR, HMGCS1, HNRNPR, HS3ST3A1, HSP90AA1,
HSP90AA2P, HSP90AA4P, HSP90AA5P, HSP90AA6P, HSP90AB2P, HSP90AB3P, HSPA14, HSPA1B, HSPA4L, HSPA5, HSPA8, HSPA9, HSPD1, HSPE1, HSPH1, HTR7, IARS1, IDH1, IDI1, IFT57, IGFBP3, IGFL3, IGLON5, INHBE, INSIG1,
IRF8, KIAA0513, KIR2DS5, KITLG, KLHL13, KPNB1, KRR1, LDHA, LDHC, LDLR, LEO1, LIPK, LLPH, LOC100129518, LOC100129572, LOC100132167, LOC100631377, LOC339524, LOC440337, LOC441178, LPAL2, LPCAT3, LRP8, LSM3, LSS,
LTV1, LYAR, MAGEL2, MAJIN, MAP3K21, MARS1, MCPH1, MFSD2A, MICOS10, MIR137, MIR302A, MIR431, MIR487A, MIR9-2HG, MIX23, MLLT11, MPHOSPH6, MRPL1, MRPL16, MRPL35, MRPL39, MRPL4, MRPL44, MRPL47, MRPL50,
MRPS28, MSMO1, MTA2, MTCH1, MTFR2, MTHFD2, MTMR4, MVK, MXRA7, MYO5B, MYZAP, NAA15, NACC1, NAMPT, NANS, NCAPH, NEGR1, NGFR, NIBAN1, NME1-NME2, NOP16, NOP2, NOP58, NQO1, NR1H4,
NRCAM, NRP2, NSDHL, NUDT15, NUP155, NUP205, NUS1, OPN1SW, OR13C9, OR2T5, OR5M3, OTC, OTX2, PAICS, PAK1IP1, PBDC1, PCYT2, PDCL3, PDSS1, PECAM1, PFKFB2, PGAM4, PGK1, PHACTR1, PHGDH,
PIGW, PIM2, PKM, PLAT, PNO1, PNP, PNPLA3, POLR1F, POP7, POU4F1, PPAT, PRDX1, PRDX3, PSAT1, PSG4, PSMB6, PSMC2, PSMC4, PSMC6, PSMD1, PSMD12, PSMD14, PSMD2, PSMD3, PSMD6,
PSME2, PSPH, PTCH2, PUM3, RABEPK, RANBP1, RASL11B, RBMXL3, RGS16, RIDA, RIOK1, RNF126P1, RNU11, RNU4-1, RNU4-2, RNU5A-1, RNU5B-1, RNU5D-1, RNU5F-1, ROCK1P1, RPS6KA1, RRP36, S100A7P3, SAR1B, SATL1,
SC5D, SCD, SDR16C5, SEC14L4, SEH1L, SEMA6B, SESN3, SFRP4, SHCBP1, SKP2, SLC1A1, SLC35G3, SLC46A1, SLC5A6, SLC7A1, SLC7A3, SLC7A5, SLIRP, SNHG1, SNORA21, SNORA23, SNORA61, SNORA62, SNORA64, SNORD115-27,
SNORD14E, SNORD30, SNORD36B, SNORD3D, SNRPB, SNRPD1, SNRPF, SNX9, SOWAHC, SPIN2A, SPRY4, SQLE, SREBF1, SRP19, SRRT, SSX5, STAP1, STARD4, STARD8, STIP1, STX11, TAAR6, TARS1, TCAF1, TCP1,
TIGAR, TIMCC, TIMM17A, TIMM21, TIMM23, TIPIN, TLR7, TMEFF2, TMEM47, TPI1, TRIML1, TRIP13, TRMT9B, TRUB1, TSLIG3A, TXN, UBE2N, UBE2NL, UBE2T, UCHL1, UCHL3, USP5, UTP20, VARS1, VAV3,
VCP, VDAC1, VEGFA, VN1R4, WARS1, WDR43, WNK3, XAGE-4, XPOT, YARS1, ZBTB42, ZFP36L2, ZNF804A, ZPBP2, ZSCAN5A
